Organism: Homo sapiens
Source: Harmonizome dataset Tahoe Therapeutics Tahoe 100M Perturbation Atlas
Set type: drug perturbation
Association: gene-drug perturbation associations by differential expression of gene following drug perturbation
Measurement: gene expression by RNA-seq

Increased expression (100):
- POTEF (POTE ankyrin domain family member F)
- HSPA5 (heat shock protein family A (Hsp70) member 5)
- HSP90AB1 (heat shock protein 90 alpha family class B member 1)
- HSP90B1 (heat shock protein 90 beta family member 1)
- SQSTM1 (sequestosome 1)
- KCNMA1 (potassium calcium-activated channel subfamily M alpha 1)
- CALR (calreticulin)
- PALM2AKAP2 (PALM2 and AKAP2 fusion)
- VIM (vimentin)
- ABL2 (ABL proto-oncogene 2, non-receptor tyrosine kinase)
- MYH9 (myosin heavy chain 9)
- SPTBN1 (spectrin beta, non-erythrocytic 1)
- LDHA (lactate dehydrogenase A)
- HDAC9 (histone deacetylase 9)
- YWHAG (tyrosine 3-monooxygenase/tryptophan 5-monooxygenase activation protein gamma)
- NPM1 (nucleophosmin 1)
- HSP90AA1 (heat shock protein 90 alpha family class A member 1)
- STAT1 (signal transducer and activator of transcription 1)
- TRIO (trio Rho guanine nucleotide exchange factor)
- CENPF (centromere protein F)
- NFE2L1 (NFE2 like bZIP transcription factor 1)
- ENO1 (enolase 1)
- MDM2 (MDM2 proto-oncogene)
- MSN (moesin)
- BNIP3L (BCL2 interacting protein 3 like)
- BHLHE40 (basic helix-loop-helix family member e40)
- ASPH (aspartate beta-hydroxylase)
- TPM3 (tropomyosin 3)
- NAV2 (neuron navigator 2)
- RHOBTB3 (Rho related BTB domain containing 3)
- HIVEP2 (HIVEP zinc finger 2)
- HNRNPA2B1 (heterogeneous nuclear ribonucleoprotein A2/B1)
- DSPP (dentin sialophosphoprotein)
- SET (SET nuclear proto-oncogene)
- PPP1R15A (protein phosphatase 1 regulatory subunit 15A)
- IGFN1 (immunoglobulin like and fibronectin type III domain containing 1)
- RPS12 (ribosomal protein S12)
- DDIT4 (DNA damage inducible transcript 4)
- CTNNA1 (catenin alpha 1)
- EZR (ezrin)
- RPL12 (ribosomal protein L12)
- PTMA (prothymosin alpha)
- ETS1 (ETS proto-oncogene 1, transcription factor)
- SLC39A14 (solute carrier family 39 member 14)
- PRKAG2 (protein kinase AMP-activated non-catalytic subunit gamma 2)
- DST (dystonin)
- RPL37A (ribosomal protein L37a)
- HNRNPH1 (heterogeneous nuclear ribonucleoprotein H1)
- GADD45A (growth arrest and DNA damage inducible alpha)
- AP2M1 (adaptor related protein complex 2 subunit mu 1)
- BZW1 (basic leucine zipper and W2 domains 1)
- MACF1 (microtubule actin crosslinking factor 1)
- RND3 (Rho family GTPase 3)
- ZC3H11A (zinc finger CCCH-type containing 11A)
- HSPD1 (heat shock protein family D (Hsp60) member 1)
- FSTL1 (follistatin like 1)
- RACK1 (receptor for activated C kinase 1)
- GOLGA4 (golgin A4)
- RPS3 (ribosomal protein S3)
- EEF1A1 (eukaryotic translation elongation factor 1 alpha 1)
- B2M (beta-2-microglobulin)
- EIF4H (eukaryotic translation initiation factor 4H)
- CYLD (CYLD lysine 63 deubiquitinase)
- TLN1 (talin 1)
- CANX (calnexin)
- ANO6 (anoctamin 6)
- TOP2A (DNA topoisomerase II alpha)
- EIF3A (eukaryotic translation initiation factor 3 subunit A)
- HSPA9 (heat shock protein family A (Hsp70) member 9)
- GADD45B (growth arrest and DNA damage inducible beta)
- SPTAN1 (spectrin alpha, non-erythrocytic 1)
- FBXL7 (F-box and leucine rich repeat protein 7)
- YWHAZ (tyrosine 3-monooxygenase/tryptophan 5-monooxygenase activation protein zeta)
- CDK6 (cyclin dependent kinase 6)
- ANKRD11 (ankyrin repeat domain 11)
- HNRNPDL (heterogeneous nuclear ribonucleoprotein D like)
- KIF5B (kinesin family member 5B)
- EEF2 (eukaryotic translation elongation factor 2)
- SFTPA2 (surfactant protein A2)
- HNRNPA1 (heterogeneous nuclear ribonucleoprotein A1)
- GBE1 (1,4-alpha-glucan branching enzyme 1)
- PICALM (phosphatidylinositol binding clathrin assembly protein)
- TPM4 (tropomyosin 4)
- LNPEP (leucyl and cystinyl aminopeptidase)
- AFF4 (ALF transcription elongation factor 4)
- SUPT6H (SPT6 homolog, histone chaperone and transcription elongation factor)
- FAM107B (family with sequence similarity 107 member B)
- FTH1 (ferritin heavy chain 1)
- HMGB2 (high mobility group box 2)
- MYOF (myoferlin)
- USP9X (ubiquitin specific peptidase 9 X-linked)
- DNAJC5 (DnaJ heat shock protein family (Hsp40) member C5)
- PDIA4 (protein disulfide isomerase family A member 4)
- NAP1L1 (nucleosome assembly protein 1 like 1)
- LAMC1 (laminin subunit gamma 1)
- ITGA3 (integrin subunit alpha 3)
- NEDD4 (NEDD4 E3 ubiquitin protein ligase)
- PJA2 (praja ring finger ubiquitin ligase 2)
- CSDE1 (cold shock domain containing E1)
- GDI2 (GDP dissociation inhibitor 2)

Decreased expression (100):
- IGFBP3 (insulin like growth factor binding protein 3)
- GAPDH (glyceraldehyde-3-phosphate dehydrogenase)
- PLAT (plasminogen activator, tissue type)
- SERPINE1 (serpin family E member 1)
- COL8A1 (collagen type VIII alpha 1 chain)
- MT2A (metallothionein 2A)
- ADAMTS6 (ADAM metallopeptidase with thrombospondin type 1 motif 6)
- DLG1 (discs large MAGUK scaffold protein 1)
- COL1A2 (collagen type I alpha 2 chain)
- TMSB10 (thymosin beta 10)
- COL5A1 (collagen type V alpha 1 chain)
- NAV1 (neuron navigator 1)
- HLA-B (major histocompatibility complex, class I, B)
- LOX (lysyl oxidase)
- ABI3BP (ABI family member 3 binding protein)
- FBN1 (fibrillin 1)
- FN1 (fibronectin 1)
- LOXL2 (lysyl oxidase like 2)
- SUCNR1 (succinate receptor 1)
- MARCKS (myristoylated alanine rich protein kinase C substrate)
- ZBTB20 (zinc finger and BTB domain containing 20)
- SEMA5A (semaphorin 5A)
- AKAP12 (A-kinase anchoring protein 12)
- CD99 (CD99 molecule (Xg blood group))
- NDRG1 (N-myc downstream regulated 1)
- CACNA2D3 (calcium voltage-gated channel auxiliary subunit alpha2delta 3)
- MT1X (metallothionein 1X)
- KCNQ5 (potassium voltage-gated channel subfamily Q member 5)
- PHLDA1 (pleckstrin homology like domain family A member 1)
- ZC3HAV1 (zinc finger CCCH-type containing, antiviral 1)
- HLA-C (major histocompatibility complex, class I, C)
- MYADM (myeloid associated differentiation marker)
- SCD (stearoyl-CoA desaturase)
- TIMP2 (TIMP metallopeptidase inhibitor 2)
- IFITM1 (interferon induced transmembrane protein 1)
- TAPBP (TAP binding protein)
- BSG (basigin (Ok blood group))
- ARL4C (ARF like GTPase 4C)
- TFPI (tissue factor pathway inhibitor)
- ITGA5 (integrin subunit alpha 5)
- MAP1B (microtubule associated protein 1B)
- PDE4D (phosphodiesterase 4D)
- LMNA (lamin A/C)
- RRBP1 (ribosome binding protein 1)
- MRPS6 (mitochondrial ribosomal protein S6)
- AUTS2 (activator of transcription and developmental regulator AUTS2)
- NHS (NHS actin remodeling regulator)
- AHNAK (AHNAK nucleoprotein)
- PSD3 (pleckstrin and Sec7 domain containing 3)
- MBD5 (methyl-CpG binding domain protein 5)
- ACTN4 (actinin alpha 4)
- RSAD2 (radical S-adenosyl methionine domain containing 2)
- GNAS (GNAS complex locus)
- SERPINE2 (serpin family E member 2)
- RTN4 (reticulon 4)
- DHRSX (dehydrogenase/reductase X-linked)
- CUX1 (cut like homeobox 1)
- POLR2A (RNA polymerase II subunit A)
- JAZF1 (JAZF zinc finger 1)
- GLIS3 (GLIS family zinc finger 3)
- FNDC3B (fibronectin type III domain containing 3B)
- RBM25 (RNA binding motif protein 25)
- PXDN (peroxidasin)
- LY6E (lymphocyte antigen 6 family member E)
- TAGLN2 (transgelin 2)
- MX2 (MX dynamin like GTPase 2)
- IFI16 (interferon gamma inducible protein 16)
- NFKBIZ (NFKB inhibitor zeta)
- PODXL (podocalyxin like)
- HIVEP3 (HIVEP zinc finger 3)
- ELL2 (elongation factor for RNA polymerase II 2)
- SLC8A1 (solute carrier family 8 member A1)
- TMEM158 (transmembrane protein 158)
- DKK1 (dickkopf Wnt signaling pathway inhibitor 1)
- SP3 (Sp3 transcription factor)
- DIRAS3 (DIRAS family GTPase 3)
- RNF213 (ring finger protein 213)
- SMIM44 (small integral membrane protein 44)
- FRMD4A (FERM domain containing 4A)
- NPR2 (natriuretic peptide receptor 2)
- NKTR (natural killer cell triggering receptor)
- CKAP4 (cytoskeleton associated protein 4)
- PRSS23 (serine protease 23)
- UGCG (UDP-glucose ceramide glucosyltransferase)
- SLC5A3 (solute carrier family 5 member 3)
- HSPB1 (heat shock protein family B (small) member 1)
- IFIT3 (interferon induced protein with tetratricopeptide repeats 3)
- COL6A2 (collagen type VI alpha 2 chain)
- COL6A1 (collagen type VI alpha 1 chain)
- SEPTIN9 (septin 9)
- N4BP2L2 (NEDD4 binding protein 2 like 2)
- FAM114A1 (family with sequence similarity 114 member A1)
- ID1 (inhibitor of DNA binding 1)
- CCL5 (C-C motif chemokine ligand 5)
- CDC42EP3 (CDC42 effector protein 3)
- SBF2 (SET binding factor 2)
- NF1 (neurofibromin 1)
- LAMA5 (laminin subunit alpha 5)
- TENM3 (teneurin transmembrane protein 3)
- IFIH1 (interferon induced with helicase C domain 1)

Set: Torkinib_A-172
Torkinib perturbation in A-172 cell line (Tahoe Therapeutics)
